Organism: Homo sapiens
Source: Harmonizome dataset LINCS L1000 CMAP Signatures of Differentially Expressed Genes for Small Molecules
Set type: small molecule perturbation
Association: gene-small molecule associations by differential expression of gene following small molecule perturbation
Measurement: gene expression by L1000 assay

Increased expression (14):
- SLC7A5 (solute carrier family 7 member 5)
- SCD (stearoyl-CoA desaturase)
- HILPDA (hypoxia inducible lipid droplet associated)
- SCNN1A (sodium channel epithelial 1 subunit alpha)
- RGS2 (regulator of G protein signaling 2)
- COL1A1 (collagen type I alpha 1 chain)
- VCAM1 (vascular cell adhesion molecule 1)
- PHGDH (phosphoglycerate dehydrogenase)
- PCK2 (phosphoenolpyruvate carboxykinase 2, mitochondrial)
- ASNS (asparagine synthetase (glutamine-hydrolyzing))
- NUPR1 (nuclear protein 1, transcriptional regulator)
- ASS1 (argininosuccinate synthase 1)
- DDIT4 (DNA damage inducible transcript 4)
- PFKFB3 (6-phosphofructo-2-kinase/fructose-2,6-biphosphatase 3)

Decreased expression (11):
G0S2, IL1B, MACF1, CLEC11A, SFRP1, CXCL8, IER3, CCN1, IGFBP5, IGFBP3, SERPINB2

Set: BRD-K63150726_JTE 907_PC3_24.0_h_10.0_um
